Chlorhexidine (diacetate)_MIA PaCa-2
Homo sapiens, Harmonizome dataset Tahoe Therapeutics Tahoe 100M Perturbation Atlas

Chlorhexidine (diacetate) perturbation in MIA PaCa-2 cell line (Tahoe Therapeutics)

Set type: drug perturbation
Association: gene-drug perturbation associations by differential expression of gene following drug perturbation
Measurement: gene expression by RNA-seq

Increased expression (100):
GPRC5A, TXNRD1, BCAR3, TM4SF1, CAPRIN2, SLC4A7, MACF1, WWTR1, EZR, HIVEP3, ASAP2, RPS12, RPL37A, TRIO, RPL35A, HNRNPA2B1, APP, PSD3, IGF2BP3, RERE, SMAD3, RPL26, RAI1, PYGL, RPL23,
ITGB1, PTK2, HLA-B, ERRFI1, RPS3, HNRNPH1, FMNL2, HNRNPU, EEF1A1, UAP1, RPS19, ENO1, RPS8, XPO6, YEATS2, STAT1, RTN4, SFPQ, RABGEF1, MYH9, YWHAQ, RPL36, NAMPT, RASA2, TRIP12,
DENND5A, RPL5, CMIP, HNRNPA1, ERC1, TPT1, PUM1, ANGPTL4, ACTN1, LOXL2, ARRDC3, CEP170, PTPN12, FLNB, ADARB1, SRGAP1, DNAJB6, SLC20A1, SMURF2, YWHAG, BMERB1, IGF2BP2, WDR26, RPL36A, ITPR3,
ANTXR2, ASAP1, SEH1L, SEPTIN9, CAMTA1, EIF3A, SPATS2L, KLC1, PYGB, OGT, PODXL, FOXJ3, LUC7L2, CDK19, WDR43, ZNF292, TPM3, PTBP2, PTPRF, HSPA8, UCK2, UBE2E3, PTP4A2, GPAT3, PLEKHA4

Decreased expression (100):
- GAPDH (glyceraldehyde-3-phosphate dehydrogenase)
- VIM (vimentin)
- TP63 (tumor protein p63)
- TXNIP (thioredoxin interacting protein)
- HSP90B1 (heat shock protein 90 beta family member 1)
- PARP14 (poly(ADP-ribose) polymerase family member 14)
- FTH1 (ferritin heavy chain 1)
- DLG1 (discs large MAGUK scaffold protein 1)
- CADM2 (cell adhesion molecule 2)
- LRRC49 (leucine rich repeat containing 49)
- SEMA3C (semaphorin 3C)
- GARS1 (glycyl-tRNA synthetase 1)
- IARS1 (isoleucyl-tRNA synthetase 1)
- SOD2 (superoxide dismutase 2)
- SCD (stearoyl-CoA desaturase)
- PTMA (prothymosin alpha)
- MCTP1 (multiple C2 and transmembrane domain containing 1)
- HSP90AA1 (heat shock protein 90 alpha family class A member 1)
- MT1E (metallothionein 1E)
- RAB7A (RAB7A, member RAS oncogene family)
- HSPD1 (heat shock protein family D (Hsp60) member 1)
- SP100 (SP100 nuclear body protein)
- INTS6 (integrator complex subunit 6)
- TMSB4X (thymosin beta 4 X-linked)
- PLIN2 (perilipin 2)
- MAP1LC3B (microtubule associated protein 1 light chain 3 beta)
- FTL (ferritin light chain)
- CXCL8 (C-X-C motif chemokine ligand 8)
- HOMER1 (homer scaffold protein 1)
- ZSWIM6 (zinc finger SWIM-type containing 6)
- ANK2 (ankyrin 2)
- DDIT4 (DNA damage inducible transcript 4)
- VCL (vinculin)
- EIF1 (eukaryotic translation initiation factor 1)
- NUCKS1 (nuclear casein kinase and cyclin dependent kinase substrate 1)
- H1-0 (H1.0 linker histone)
- IMMP2L (inner mitochondrial membrane peptidase subunit 2)
- PNRC1 (proline rich nuclear receptor coactivator 1)
- HDAC9 (histone deacetylase 9)
- GART (phosphoribosylglycinamide formyltransferase, phosphoribosylglycinamide synthetase, phosphoribosylaminoimidazole synthetase)
- PLSCR1 (phospholipid scramblase 1)
- LARS1 (leucyl-tRNA synthetase 1)
- GNAS (GNAS complex locus)
- PHLDA1 (pleckstrin homology like domain family A member 1)
- HILPDA (hypoxia inducible lipid droplet associated)
- BIRC3 (baculoviral IAP repeat containing 3)
- SESN2 (sestrin 2)
- POTEF (POTE ankyrin domain family member F)
- EGR1 (early growth response 1)
- LMAN1 (lectin, mannose binding 1)
- PDIA3 (protein disulfide isomerase family A member 3)
- ATF4 (activating transcription factor 4)
- EPHA4 (EPH receptor A4)
- KLHL24 (kelch like family member 24)
- IFIH1 (interferon induced with helicase C domain 1)
- IFIT2 (interferon induced protein with tetratricopeptide repeats 2)
- FBXO11 (F-box protein 11)
- IRF2BP2 (interferon regulatory factor 2 binding protein 2)
- GNGT1 (G protein subunit gamma transducin 1)
- LTN1 (listerin E3 ubiquitin protein ligase 1)
- PHF3 (PHD finger protein 3)
- TMEM135 (transmembrane protein 135)
- MT1X (metallothionein 1X)
- SLC25A36 (solute carrier family 25 member 36)
- DNAH14 (dynein axonemal heavy chain 14)
- ZDHHC14 (zDHHC palmitoyltransferase 14)
- DDIT3 (DNA damage inducible transcript 3)
- PHLDB2 (pleckstrin homology like domain family B member 2)
- ZBTB38 (zinc finger and BTB domain containing 38)
- CANX (calnexin)
- TUBB (tubulin beta class I)
- SMCHD1 (structural maintenance of chromosomes flexible hinge domain containing 1)
- CCT4 (chaperonin containing TCP1 subunit 4)
- HERPUD1 (homocysteine inducible ER protein with ubiquitin like domain 1)
- EPB41 (erythrocyte membrane protein band 4.1)
- HDLBP (high density lipoprotein binding protein)
- EREG (epiregulin)
- GLG1 (golgi glycoprotein 1)
- ASNS (asparagine synthetase (glutamine-hydrolyzing))
- RTN3 (reticulon 3)
- GOLGA4 (golgin A4)
- SLC7A11 (solute carrier family 7 member 11)
- TANC2 (tetratricopeptide repeat, ankyrin repeat and coiled-coil containing 2)
- IBTK (inhibitor of Bruton tyrosine kinase)
- RPLP0 (ribosomal protein lateral stalk subunit P0)
- SLC30A1 (solute carrier family 30 member 1)
- VDAC1 (voltage dependent anion channel 1)
- NEK10 (NIMA related kinase 10)
- ATF7IP (activating transcription factor 7 interacting protein)
- RAB31 (RAB31, member RAS oncogene family)
- MTHFD2L (methylenetetrahydrofolate dehydrogenase (NADP+ dependent) 2 like)
- TNFRSF6B (TNF receptor superfamily member 6b)
- XPOT (exportin for tRNA)
- ABCA1 (ATP binding cassette subfamily A member 1)
- BZW1 (basic leucine zipper and W2 domains 1)
- TTC28 (tetratricopeptide repeat domain 28)
- LOC112694756 (uncharaterized LOC112694756)
- SLCO1B3-SLCO1B7 (SLCO1B3-SLCO1B7 readthrough)
- JUN (Jun proto-oncogene, AP-1 transcription factor subunit)
- SEMA3A (semaphorin 3A)
